NNC 26-9100
Homo sapiens, Harmonizome dataset DeepCoverMOA Drug Mechanisms of Action

Link: https://pubchem.ncbi.nlm.nih.gov/compound/9893924
Set type: drug perturbation
Association: gene-small molecule associations by differential expression of gene following small molecule perturbation
Measurement: protein expression by mass spectrometry

High expression (99):
COL14A1, CHURC1, CRELD2, PIP, RBCK1, NUTF2, NDUFS8, MT1X, TIMCC, CHP1, CNBP, MYO3A, PDCD6, NDUFS6, RABIF, MAZ, SEMG2, COX5B, PXN, ADGRE2, LYPLA2, MT1L, ZPR1, RNASE4, MT2A,
SKA3, HPCAL4, CALM2, RNF220, DNLZ, NAAA, TNKS, TACC3, CALB2, SIRT3, DDT, STMN2, PRKCG, CCS, BIRC5, PGLS, CRTC3, ELP5, UBE2G1, SELENOF, ANKRD40, LIMD1, VSNL1, RERE, EIF1AD,
RNF14, NQO2, PRKCSH, ZNHIT3, MT-ND4, TXN2, ALG6, GINS3, TPM4, FASTK, MED4, CSTF2T, ALMS1, LASP1, HSPB1, LGALS1, TIPIN, ADI1, UBE2C, BAG3, SP100, SEPHS1, NUCKS1, UROS, RXRG,
NAXE, EPS15L1, SOD1, NDUFV2, PHPT1, RTN1, PPP1R35, CEPT1, PER2, ISCA2, ACY1, LZIC, CYP24A1, COA7, ZWINT, STMN1, PDCD5, HEBP2, REPIN1, PNPO, RPA3, ACTBL2, RNF13, PSAP

Low expression (98):
ZNF317, ZNRF1, IGFN1, PRXL2C, F13A1, TSPAN3, CCAR2, HSP90AA4P, CD151, TGDS, ANP32A, TMEM59, ABLIM3, ITGB3BP, GNB1, SP140, BLOC1S4, LTBR, HSPA8, GMPR, S100A11, CD63, AREG, MACROD1, ITM2B,
DHFR, BOK, EGFL7, HSD11B2, TNFRSF10D, LRP10, SGCE, TSPAN6, PHF13, TIMP3, PGK2, CYCS, C15orf40, VWA3B, ZNF675, TMED3, MIEF2, SRSF3, ADISSP, RHOC, NFIA, SNRPF, SET, ARHGEF35, DEPTOR,
TFAP2C, FGA, NEDD8, KATNIP, CTBP2, EREG, YBX3, SLC25A52, UCK1, DENND3, RASSF8, PLBD2, RPS27A, SDC4, UBE2Z, TIMM13, FBXL19, DLG2, SPINT2, SOCS2, FTH1, HSPA2, ZDHHC23, F2, KLHL18,
ABI1, PDE2A, CCNG1, CRYM, SDC1, FBXL6, ZNF12, RBP7, GMPR2, MACIR, CDPF1, METAP1, RTN2, BAK1, NDFIP1, TK2, JOSD1, PRXL2A, COL2A1, DYNLT3, FOXM1, CTSV, DYNC2LI1
